# influenza A_mouse_spleen, 9 days post-infection_GSE57454_microbe:326

Organism: Mus musculus
Source: Enrichr library Microbe Perturbations from GEO
Set type: genes differentially expressed after infection
Resource: http://www.ncbi.nlm.nih.gov/geo/

Up-regulated or higher (320):
Fyb1, Clec4d, Cdc42, Zfp36l2, Emb, Sp140l2, S100a11, Ptpn22, Cd86, Dusp1, Pcna, Snora33, Ctla4, Atf3, Ifrd1, Rhob, Ly6c1, Igf1, Gramd2b, Suco, Iqgap2, Ctla2b, Bcl2a1c, Rab30, Rps3a1,
P2ry10, Hsp90b1, Ier3, B230325K18Rik, Lyz2, Plbd1, Plaur, Cd8b1, Gls, Hmgb1, Dbi, Txn1, Gla, Igkv6-15, Tasl2, Rps15a, Rps15a-ps6, Rsu1, Anxa1, Fam107b, Snord3a, Cks1b, Hif1a, Il18r1, Ttc39b, Bmp2k,
Igkv4-59, Mir22, Atp5mk, Plek, Themis, Gpr171, Tnfrsf12a, Rbm3, Fyn, Myo1f, Zbtb10, Cmpk1, Tmed2, Gdi2, Hprt1, Bcl2a1a, Cbx3, Cops2, Snord47, Il1b, Lncpint, Cd8a, Snora75, Sypl1, Glrx3,
Ppia, Atp1b3, H2az1, Cmc1, Tob1, Slc40a1, Npm1, Srsf5, Eif5, Ifngr1, Uqcrb, Dennd4a, Ccr2, Tuba1a, Nkg7, Anxa2, Xrn2, Hmgn5, Ptgs2, Ifitm1, Ccnb2, Dnajc15, Vbp1, Itga4, Ube2j1,
Hmgb2, Gdap10, S100a8, B2m, Saraf, Cytip, Anxa5, Ngp, Serinc1, Gpr65, Ccl5, Stmn1, Basp1, Vcam1, Tigit, Stat4, Rpl24, Klrd1, Cd164, Myl12a, Maff, Snrpd1, Mybl1, Il18rap, Azin1,
Ccna2, Lilrb4a, S100a6, Lcn2, Bcl2a1d, Klrg1, Rnf125, Myc, Atp6-ps, Snord14e, Arf4, Pclaf, Ppp1r15a, S100a4, Sp140, Kras, Anp32-ps, Ccr5, Kpna2, Calm2, Slc25a36, Gas5, Klf10, Pdcd4, Wfdc21,
Ms4a6b, Gm13363, Dhx9, Ly6a, Slc38a2, Id2, Mtdh, Snora31, Ctla2a, Etfa, Cks2, Bhlhe40, Snord22, Serpinb6b, Tnfaip3, Ncapg, Sumo1, Lilrb4b, Snora23, Mrc1, Erp44, Dnajb9, Igkv4-80, Rpl22l1, Abracl,
Top2a, Smndc1, Igkv1-117, Hmox1, Capza1, Hnrnpa3, Ndufa1, Tagap, Art2a, Ms4a4b, Ighv1-72, Slc25a4, Nfil3, LOC433053, Igk-V1, Thy1, Pdia3, Ddit4, Tiparp, Rab8b, Rpl39, Hspa5, Snord14d, Zfas1, Ahnak,
LOC637260, Snord87, Klf6, Slc20a1, RAB1, Sec11c, Tra2b, Rora, Cd83, Oser1, Rap1a, S100a9, Eif3j2, Fus, Snora5c, Cxcl2, Mbd2, Rnf7, Tipin, Aif1, Srgn, Marcks, Odc1, Lsm6, Tgif1,
Ube2l3, Ccl3, Chil3, Rel, Igkv4-68, Cxcr2, Cox7b, Plk2, Itgb1, Ifng, Igha, Rap1b, Snord3b4, Gm614, Cox7c-ps1, Klrc1, Pgk1, Mir703, Snrpe, Eif1, Gtf2b, Ltf, Prdx1, Cd63, Nr4a2,
Gm4832, Nucks1, Mmp8, Psmd14, Rab2a, Insig1, Dnajb6, Bcap29, C1qc, AW112010, Camp, Retnlg, Prg2, Lmnb1, Kpna1, Smarca5-ps, Mki67, Sesn1, Ndfip1, Lman1, Gzmb, mt-Co2, Ddx3x, Eaf2, Tmsb4x,
Trp53inp1, Jchain, Naca, Rab10, Crip1, Gzma, Atp8b4, Rpl5, Smc4, Impact, Il1r2, Etf1, Ighv1-26, Picalm, Gpr183, Cd226, Gnl3, Ptp4a1, Cd28, Lgals1, Ppbp, Icos, Prdx6, Sat1, Ppp1r2-ps3,
Cd69, Dctn6, Snora28, Stk17b, Rnf138, Snord82, Slpi, IL1F9, Ctsd, Hp, Smarca5, Cxcr4, Atp6ap2, Nfkbia, Ccnl1, Cxcr3, Rgs1, Pmaip1, Igkc

Down-regulated or lower (280):
Kdm3b, Trim30a, Rnf167, Ost4, Brwd1, Trim12a, Sdc4, Evl, Arid1a, H2-T24, Iqgap1, Fbrs, Lsp1, Arhgef1, Tlr9, Ca1, Prpf4b, Dnajc7, Gins4, Fcrla, Smap2, Lpcat1, Arhgap30, Fbl, Ldb1,
H2ac22, Ywhah, Hsbp1, Pnisr, Tmod3, Gpr18, Hdac9, D4Ertd617e, Lyn, Rnf169, Msn, D17H6S56E-5, Unc93b1, Rpl36, Clec2d, Gbp9, Add3, Ms4a1, Vpreb3, Gabarap, Ino80d, Lbh, Fam111a, Cyb561a3, Ifi209,
Rtp4, Rpl18, Ptprj, Chtf8, Rps14, G530012D18Rik, Kmt2d, Mcl1, Ifi30, Dynlrb1, Smarcc2, Pax5, Siglecg, Idh3g, Kmt2a, Gpx1, Igkv1-135, Ifit3, Cd19, Swap70, Grcc10, Cd79b, Snrpd3, D8Ertd738e, Tap1,
Slc14a1, Papolg, Ikzf3, Fcmr, Slc4a1, Arpc5l, Kmo, Nsmce1, Klhl24, Psmc5, Fcrl1, Syvn1, Ptp4a3, Snrnp70, Hspd1, Plac8, Atp6v0e, Rgs2, Rac2, Mdh2, Zfp59, B3gnt5, Mcoln1, Slfn2, Pisd-ps3,
Trmt112, Foxp1, 9930111J21Rik2, Akap12, Dctn5, Ifi27l2a, Gga2, Cd180, Ptpn6, BC094916, Cd72, Ranbp1, Cbx1, Nedd4, Stip1, Zfc3h1, Pfdn2, Ctsh, Tmem230, Il4ra, Rigi, Stx4a, Cd37, Tecr, Hnrnph3,
Pnn, Rn4.5s, Ep300, Man1a2, Vcf1, Tec, Ash1l, Ly86, Lynx1, Cmtm6, Iglc3, Idnk, Tspan32, Ttc1, Hhex, Serpinb1a, Trim34a, Mrps12, Spop, Ahsa1, Zfp961, Trp53, Gm15455, Pin4, Rasgrp1,
H1f2, Cd79a, Uba52, Ddx39b, Csk, Rpsa, Lgals9, Creb1, Map4k1, Cnot1, Dynll1, Rasgrp2, Mycbp2, Rab7, H2-DMb2, Zfp87, Atp1b1, Stat1, Prrc2c, Luc7l3, Tnfrsf13c, Pabpn1, Ogt, Fau, H2ac23,
Samd9l, Bcl11a, Zfp318, Smg1, Ltb, Myadm, Bltp2, Nedd8, Map3k1, Snrpd2, Gnai2, Vezf1, Tmem229b, Ccm2, H2-Ob, Nop53, Sh3bgrl3, Antkmt, Zfp873, Tcf20, Smim14, Pecam1, Samhd1, Ddx46, Pik3c2b,
Chst15, Il17ra, Scnm1, Hemgn, Atf7ip, Sdhc, Apobec3, Ly6e, Phpt1, Trappc4, Ceacam1, Pml, H2ac7, Arl6ip1, Trim30d, Macf1, Papola, Rpl35, Fkbp4, Rbm5, Epb41l2, Cd22, Ahsp, Chd4, Ccnd2,
Septin11, Zfp831, Ctse, Xkrx, Ncf4, Hspa8, Gm5431, Coro1a, Tlr1, Treml2, Lsm7, Psap, Prps2, Pxk, Arf3, Mettl3, Krtap5-3, Itsn2, Shisa5, Hsph1, Ly6d, Rnase6, Gatad2b, Sptbn1, Bsdc1,
H2-DMa, Fcer2a, Zfp329, Prkcd, Snx2, Hypk, Glcci1, Ccdc38, Stxbp2, Spib, Dusp6, Chmp2a, Irf2, Snord49b, Anp32a, Rab24, Psme1, Zcchc9, Ddx17, Acyp1, Chst3, Hsp90ab1, Slc25a51, Gpatch11, Med13,
Cd36, Safb, Rsl1, Pogz, Ly9

Study: GSE57454
